Set: Depleted Dek-Ko Exogenous Dek GSE126875 1
Species: Mus musculus
Database: Enrichr library RNAseq Automatic GEO Signatures Mouse
Study: GSE126875
Set type: genes differentially expressed between conditions of a GEO RNA-seq study

Up-regulated or higher (250):
Abi3, Acp2, Adam9, Adamts14, Adgrf1, Adora2a, Agpat4, Alas1, Ankmy1, Aoah, Apobec3, App, Arhgef37, Arid5b, Arpin, Ass1, Bag3, Bcl3, Best1, Birc3, C1rl, C1s1, C3, Ccl19-ps4, Cd14,
Cd302, Cd40, Cd74, Cd80, Cdkn1a, Cebpd, Cfp, Cib2, Clec4e, Cmklr1, Cntnap1, Col4a1, Cp, CR974586.1, Csf2rb, Csf2rb2, Csrnp1, Cstf3, Cxcl10, Cxcl16, Cxcl2, Daxx, Dcst2, Dcstamp, Ddx39a,
Dglucy, Dnajc10, Dram1, Dusp16, Ebi3, Erdr1x, Espl1, Ets2, Fads2, Fas, Fbln1, Filip1l, Flacc1, Foxp4, Fxyd2, Fzr1, Gch1, Ggta1, Gm11662, Gm13033, Gm13453, Gm13493, Gm13669, Gm14150, GM14548,
Gm15542, Gm15596, Gm2541, Gm27029, Gm2810, Gm45234, Gm5931, Gm5960, Gm614, Gm6311, Gm6375, Gm6576, Gm7935, Gmppb, Gngt2, Gnptab, Gpr132, Gpr18, Gpr65, Gpr84, Gpx1, H2-Ab1, H2-DMb2, H2-Eb1, Hck,
Hif1a, Hoxa1, Hp, Htra1, Htra4, Hunk, Icam1, Ifitm2, Ift57, Igha, Ighv1-36, Ighv1-81, Ikbke, Il10ra, Il2rg, Irak3, Itga5, Junb, Kctd17, Kmt5a, Lacc1, Leng9, Lipc, Lmo4, Lrfn1,
Ly6a2, Ly6c2, Ly6e, Ly6i, Maff, Malt1, Man2a1, Mapk14, Marcksl1, Marco, Mefv, Mif, Mmadhc, Mmp14, Ms4a4c, Mtmr14, Mvp, Myd88, Myo10, Myo1h, N4bp1, Nab1, Nadk, Ndufaf7, Nectin2,
Nfkb2, Nfkbia, Nfkbib, Nfkbie, Nfxl1, Nlrc4, Nlrp3, Noc4l, Nol10, Nr4a1, Nrg1, Nrp2, Nuggc, Paqr3, Pcdh7, Pde4b, Pdk3, Pik3r6, Pla2g7, Plpp1, Podnl1, Ppa1, Ppm1n, Procr, Psd,
Psma7, Psmb5, Ptges, Ptpn1, Rab3ip, Radx, Raet1e, Rars1, Rasgrf1, Rasgrp1, Rbpj-ps3, Relb, Rest, Rfx5, Rnf19b, RP23-108H19.3, Rps15a-ps5, Rps6-ps3, Rras, Rspo1, Saa3, Scarf1, Scd2, Sdc4, Selenow,
Serpinb1b, Spp1, Sh2d4a, Sh3bp4, Sirpd, Six4, Slamf8, Slc11a2, Slc16a10, Slc2a1, Slc2a6, Slc31a1, Slc35b1, Slc39a4, Slc7a11, Slpi, Smpdl3b, Sod2, Sox18, Spata13, St6galnac4, Stk40, Susd6, Tank, Telo2,
Tlr2, Tma16, Tmed2b, Tnf, Tnfaip2, Tnfaip3, Tnfaip8l3, Tnip1, Tor3a, Tpm4, Tpst1, Traf1, Trex1, Trps1, Ttc39c, Tuba1a, Tubb6, Txlnb, Txnrd1, Ubac2, Ube2f, Vcan, Wnk2, Zdhhc12, Zfp989

Down-regulated or lower (250):
4930431P19Rik, 9030619P08Rik, Adgre5, Adra1a, Ago4, Ahnak, Ahnak2, Aldh1l2, Alox15, Mak, Alyreffm1, Ankrd28, Aph1c, Apobec1, Apoe, Appl2, Arl11, Asgr2, Asns, Atf5, Atp2b1, AW549877, Axl, BC048671, Bcar3,
Bhlhe41, C1qb, C1qc, C3ar1, Camk1, Cav2, Cbr2, Cbx8, Ccr3, Cd200r1, Cd200r4, Cd244a, Cd63, Cd93, Cdo1, Chac1, Churc1, Cimap1b, Clec2i, Col28a1, Coq10a, Cped1, Cracr2b, Creb3l1, Ctsk,
Cttnbp2nl, Dach2, Daglb, Dhrs3, Dnase1l1, Efhc1, Enpp1, Enthd1, Epb41l1, Epm2a, F8, Fabp3, Fabp4, Fabp5, Fam167a, Fam199x, Fblim1, Fbxo27, Fcgr2b, Fcna, Flcn, Fnip2, Foxred2, Frmd4b, Fzd2,
Galnt4, Gas6, Gask1b, Gm10132, Gm10269, Gm11478, Gm11993, Gm12346, Gm13408, Gm13740, Gm14322, Gm14388, Gm14399, Gm14414, Gm15772, Gm17669, Gm44973, Gm45062, Gm4767, Gm4989, Gm5239, Gm5898, Gm6166, Gm7424, Gm8317,
Gm8623, Gm9320, Gm9493, Gnpda1, Gpnmb, Gpr176, Gpr83, Gpt2, Gzmc, H2ac10, H2ac22, H3c4, H4c11, Havcr2, Hcn1, Hexb, HIST1H2AP, Hpgds, Hs1bp3, Hsd17b1, Igf1, Ighv12-3, Igip, Il17rb, Il9r,
Irgc, Itgb5, Kdsr, Klf10, Klf11, Klk1b11, L1cam, Ldhc, Lgmn, Lhfpl2, Lonrf3, Lpar6, Maf, Mafb, Magi2, Mamld1, Man1c1, Man2a2, Mapt, Mcee, Mcoln2, Mcoln3, Mertk, Mmd, Mogat2,
Mpc1, Mr1, Mrc1, Ms4a7, Mt1, Psap, Mycbpap, Myo18b, N4bp3, Naaa, Nat8l, Ndnf, Neil2, Nek6, Nhlrc3, Nhsl3, Npc1, Nrbp2, Olfml2a, Ophn1, P2ry1, P2ry6, Paox, Pcyt1a, Pianp,
Pitpnc1, Plin2, Plxnc1, Poc1b, Pparg, Ppp1r36, Prickle1, Pmp22, Tns1, Rab11fip5, Rapgef5, Rarb, Rasa3, Rcbtb2, Rell2, Reps2, Rex2, Rhob, Rmnd5b, Rnf144b, Rnf152, Rnf227, Rpl17-ps4, Rpl9-ps6, Rtl5,
Runx2, Ryr1, Satb1, Scgb1a1, Serpinb2, Sh2d1b2, Slc25a42, Slc37a2, Slf1, Sncg, Snx27, Snx5, Spata31f1b, Sptssa, Srd5a1, Stac2, Stc2, Susd1, Susd5, Svip, Syde2, Syngr1, Tars3, Tgfb2, Tgfbr1,
Thbd, Tmem37, Tmem65, Tmem86a, Tmt1a3, Tnfsf12, Tnni1, Trem2, Trnp1, Tsc22d3, Ttyh2, Txndc16, Unc93a, Uqcc5, Wdr91, Wfdc17, Wwp1, Zfp1003, Zfp157, Zfp395, Zfp397, Zfp398, Zfp661, Zfp931, Zfp946
